corbadrine-2710
Homo sapiens, Enrichr library Old CMAP

Set type: genes differentially expressed after treatment with a drug or compound
Resource: http://www.broadinstitute.org/cmap/

Up-regulated or higher (100):
ABCG1, ACTG2, ADGRB1, ADGRG3, AGPAT4, AREG, ARID4B, ARL4C, ATP9A, AXL, BEST1, CARD10, CCL22, CD38, CD86, CDC25C, CDCP1, CDKN1C, CFTR, CHN2, CNTN1, COPZ2, CREM, CUEDC1, CYP3A5,
CYTH1, DNAH17, DOCK4, DUSP4, ELAVL2, ENTPD1, EPHB3, EPS8L1, FAM13A, FCAR, FMO5, FOXC1, FTH1, FTH1P5, GABARAPL1, GAS7, GRK5, GYG2, HLA-DRA, HTR2B, ID3, IL11, ISG20, ITGB4, KCNJ4,
KIAA0513, KYNU, LAMP1, MAMLD1, MAOA, MCTP2, MEF2C, MTUS1, MX2, N4BP2L2, NDRG2, NDST1, NPPB, NPTX1, NR4A3, OR2C1, PAPOLG, PBRM1, PCDHGA10, PCYT1A, PEG10, PHLDA1, PID1, PLA2G7, PLSCR1,
PLSCR3, PPP1R16B, PTPRF, RASAL1, RASAL2, RNF25, SAT1, SDC2, SEMA3C, SEMA6B, SH3TC1, SIGLEC7, SIPA1L1, SLC30A3, SPTLC2, TAOK2, THBS1, TMCC1, TNFSF14, TNXB, TREM1, TRIM62, TXK, ZBTB38, ZNF137P

Down-regulated or lower (100):
- ABCC2 (ATP binding cassette subfamily C member 2)
- ACVR2B (activin A receptor type 2B)
- ALG3 (ALG3 alpha-1,3- mannosyltransferase)
- AP1G2 (adaptor related protein complex 1 subunit gamma 2)
- APOC4 (apolipoprotein C4)
- ARMC6 (armadillo repeat containing 6)
- ARMCX4 (armadillo repeat containing X-linked 4)
- BATF3 (basic leucine zipper ATF-like transcription factor 3)
- BGLAP (bone gamma-carboxyglutamate protein)
- BMP15 (bone morphogenetic protein 15)
- C3orf18 (chromosome 3 open reading frame 18)
- CASS4 (Cas scaffold protein family member 4)
- CCDC86 (coiled-coil domain containing 86)
- CD320 (CD320 molecule)
- CDK20 (cyclin dependent kinase 20)
- CHST12 (carbohydrate sulfotransferase 12)
- CHST7 (carbohydrate sulfotransferase 7)
- COLGALT2 (collagen beta(1-O)galactosyltransferase 2)
- CRYGC (crystallin gamma C)
- CTH (cystathionine gamma-lyase)
- CTSV (cathepsin V)
- DDN (dendrin)
- DDX31 (DEAD-box helicase 31)
- DEAF1 (DEAF1 transcription factor)
- DEFB1 (defensin beta 1)
- DSPP (dentin sialophosphoprotein)
- EEF2KMT (eukaryotic elongation factor 2 lysine methyltransferase)
- EFNA3 (ephrin A3)
- ELOA2 (elongin A2)
- ERN2 (endoplasmic reticulum to nucleus signaling 2)
- EXOSC1 (exosome component 1)
- EYA3 (EYA transcriptional coactivator and phosphatase 3)
- FBXW4P1 (F-box and WD repeat domain containing 4 pseudogene 1)
- FLT4 (fms related receptor tyrosine kinase 4)
- GNG4 (G protein subunit gamma 4)
- GPATCH2L (G-patch domain containing 2 like)
- GPR75 (G protein-coupled receptor 75)
- GRPR (gastrin releasing peptide receptor)
- H2AC13 (H2A clustered histone 13)
- H3C2 (H3 clustered histone 2)
- HDAC9 (histone deacetylase 9)
- HOXC8 (homeobox C8)
- ICAM2 (intercellular adhesion molecule 2)
- KHDRBS3 (KH RNA binding domain containing, signal transduction associated 3)
- KLF1 (KLF transcription factor 1)
- KLK7 (kallikrein related peptidase 7)
- LRFN4 (leucine rich repeat and fibronectin type III domain containing 4)
- MAB21L1 (mab-21 like 1)
- MAP3K1 (mitogen-activated protein kinase kinase kinase 1)
- MAPK12 (mitogen-activated protein kinase 12)
- MATK (megakaryocyte-associated tyrosine kinase)
- MEP1B (meprin A subunit beta)
- MYOZ3 (myozenin 3)
- NAG18
- NEUROD4 (neuronal differentiation 4)
- NNAT (neuronatin)
- NOC4L (nucleolar complex associated 4 homolog)
- NOL10 (nucleolar protein 10)
- NPFFR1 (neuropeptide FF receptor 1)
- NR1D2 (nuclear receptor subfamily 1 group D member 2)
- NUS1P3 (NUS1 pseudogene 3)
- OR2F1 (olfactory receptor family 2 subfamily F member 1)
- PCDH12 (protocadherin 12)
- PCDHGB5 (protocadherin gamma subfamily B, 5)
- PDE12 (phosphodiesterase 12)
- PDE6C (phosphodiesterase 6C)
- PDGFRL (platelet derived growth factor receptor like)
- PDZD7 (PDZ domain containing 7)
- PIM2 (Pim-2 proto-oncogene, serine/threonine kinase)
- PPM1E (protein phosphatase, Mg2+/Mn2+ dependent 1E)
- PRF1 (perforin 1)
- PTGES2 (prostaglandin E synthase 2)
- RAB13 (RAB13, member RAS oncogene family)
- RAC3 (Rac family small GTPase 3)
- RCAN3 (regulator of calcineurin 3)
- REXO4 (RNA exonuclease 4)
- RHOBTB2 (Rho related BTB domain containing 2)
- SCN10A (sodium voltage-gated channel alpha subunit 10)
- SEMA3G (semaphorin 3G)
- SLC25A23 (solute carrier family 25 member 23)
- SLC39A14 (solute carrier family 39 member 14)
- SLC5A5 (solute carrier family 5 member 5)
- SLC6A20 (solute carrier family 6 member 20)
- SMR3A (submaxillary gland androgen regulated protein 3A)
- SPATA1 (spermatogenesis associated 1)
- SRPX (sushi repeat containing protein X-linked)
- STARD13 (StAR related lipid transfer domain containing 13)
- SUSD5 (sushi domain containing 5)
- TBL1Y (transducin beta like 1 Y-linked)
- TERT (telomerase reverse transcriptase)
- TMA16 (translation machinery associated 16 homolog)
- TMC5 (transmembrane channel like 5)
- TMEM120B (transmembrane protein 120B)
- TMEM160 (transmembrane protein 160)
- TRDMT1 (tRNA aspartic acid methyltransferase 1)
- TSPAN32 (tetraspanin 32)
- UPB1 (beta-ureidopropionase 1)
- VN1R1 (vomeronasal 1 receptor 1)
- ZFHX4 (zinc finger homeobox 4)
- ZNF667 (zinc finger protein 667)
